# Bulk Bach2-Deficient Foxp3 Treg GSE127699 1

Organism: Mus musculus
Source: Enrichr library RNAseq Automatic GEO Signatures Mouse
Set type: genes differentially expressed between conditions of a GEO RNA-seq study

Up-regulated or higher (250):
1500009L16Rik, 1700025G04Rik, 2610524H06Rik, Ccr9, Acot7, Adgrg1, Adora2a, Akap12, Alas2, Alcam, Anxa2, Anxa4, Arl5a, Arxes2, Asb2, Asf1b, Aspm, Atxn1, Aurkb, Bach2, Bcl2a1d, Bcl2l11, Birc5, Bpgm, Bub1,
Calm3, Carhsp1, Casp3, Cass4, Ccl1, Ccl4, Ccna2, Ccnb1, Ccnb2, Ccr2, Cd200r1, Cd300lf, Cd44, Cd9, Cdc20, Cdca2, Cdca3, Cdca8, Cdk1, Cdk6, Cdkn2c, Cdkn3, Cenpa, Cenpf, Cep55,
Ces2d-ps, Chaf1a, Chmp6, Cish, Ckap2l, Cks1b, Clec2i, Cmpk1, Ccr4, CR936839.1, Creld2, Crmp1, Ctla2a, Cxcr3, Cxcr6, D830030K20Rik, Diaph3, Dkkl1, Dnajc6, Dok2, Ebi3, Egln3, Ehd1, Eid1, Erlin2,
Espl1, Evi2, Fam110a, Fgl2, Fmo1, Fut8, Rgs16, Gimap4, Glrx, Gm10145, Gm10409, Gm13237, Gm26965, Gm28437, Gm29094, Gm3020, Gm3252, Gm3488, Gm3558, Gm3667, Gm6637, Gmnn, Gna15, Gnb4, Gnptg,
Gpr183, Gsn, Gtf3c5, Gzmb, H1f0, H1f4, H2ac23, H2ac4, Hacd3, Havcr2, Hba-a1, Hba-a2, Hbb-bs, Hemk1, Hgfac, HIST1H2AP, Hmgb2, Hmmr, Hpn, Icos, Id2, Ifi211, Ikzf3, Il10, Il12rb1,
Il15ra, Kcnh2, Kif18b, Kif24, Kif2c, Klf10, Klhl4, Klrg1, Krt18, Lamtor3l, Lgals1, Lig1, Lilrb4a, Lilrb4b, Lipo3, Lpar6, Lrrc8d, Lta, Lxn, Ly6a, Lyz2, M6pr, Mad2l1, Mast1, Mastl,
Mcm10, Mcub, Mki67, Mmd, Mphosph6, Mrc1, Mtus2, Nabp1, Nck1, Neb, Nfkb1, Nkg7, Nmur1, Noct, Nqo1, Nuf2, Nusap1, Orai3, Pbk, Pclaf, Pde3b, Pgk1-rs7, Pim1, Plaat3, Plk3,
Poglut2, Prc1, Prdm1, Prr13, Ptger4, Rab19, Racgap1, Rcbtb2, Rit1, Rora, Rrm2, Runx2, Rxra, S100a10, S100a11, S100a4, S100a6, Samsn1, Sdc4, Senp8, Sgip1, Sgo2a, Sik1, Ska3, Slc25a20,
Slc39a4, Slc43a2, Slc45a4, Slc66a3, Sox4, Spc24, Spc25, Spcs1, Srgn, Ssr1, St3gal5, St3gal6, Stmn1, Suv39h2, Syngr2, Sytl2, Tacc3, Tceal9, Tchp, Tfeb, Themis, Tigit, Tmem140, Tmem205, Tmem221,
Tmem254, Tnfrsf1b, Tnfrsf9, Top2a, Tox2, Traf2, Trav10d, Trav12-2, Trav7-3, Trav7d-2, Trp53inp2, Ttc39c, Tubg2, Ube2c, Ube2l6, Unc119, Uxs1, Vps54, Wdr31, Wls, Rad51, Zfand6, Zfp708, Zfp968-ps, Znf41-ps

Down-regulated or lower (250):
2310022B05Rik, Abca1, Abcc5, Abhd14b, Acp3, Akap1, Apex1, Arfgef2, Arhgap35, Arhgef18, Art3, Atg4a, Atic, Bcl2, Btla, Bzw2, Ca12, Cad, Camk2b, Capza1-ps1, Ccr7, Cd160, Cd300e, Cdk5rap2, Chd2,
Chst3, Cnksr3, Colgalt1, Crtam, Crtc1, Csf1, Csgalnact1, Cstf2t, Cxcr5, Dag1, Dapl1, Ddit4, Dennd2d, Dhx29, Dkc1, Dph5, Dtx1, Ece2, Edc4, Eef2kmt, Ehd3, Elp1, Emc1, Eme2, Emilin2,
Enpp4, Eral1, Etv3, Exog, Fastkd5, Fbl, Fbxo10, Focad, Fpgs, Gabpb2, Galnt14, Galnt4, Gart, Gata1, Gclc, Glipr2, GM11168, Gm12070, Gm12254, Gm15500, Gm15710, Gm4924, Gm5879, Gm7332, Gnptab,
Gpr155, Gpr18, Gramd4, Gsta4, Gtf2i, Gucy1a1, Gvin-ps4, Gzmm, H2-Ob, Hcn3, Hook1, Hspa1a, Hspa1b, Hspa9, Igf1r, Igfbp4, Ighv1-53, Igkv10-94, Igkv10-96, Igkv5-39, Il6ra, Il6st, Ints4, Ippk, Irf2bpl,
Irf6, Jun, Kcnq5, Kdm3a, Kdm5b, Khdc4, Kif1b, Kpna1, Kpna2rt, Krt17, Ldlr, Ldlrad3, Lratd2, Lrrc32, Ly75, Map3k14, Me3, Mettl13, Mphosph9, Mthfd1, Mybbp1a, Myo19, Nat10, Ncoa3, Ndrg3,
Nefh, Nmnat3, Nob1, Nod1, Myc, Nolc1, Nop2, Nop56, Nsd3, Nsg2, Nup205, Orai2, Parp14, Patj, Pcbp3, Pcsk4, Pdcd11, Pde2a, Pde4dip, Pdk1, Pdlim1, Pdpr, Phaf1, Pik3ip1, Pim2,
Pip5k1b, Pitpnc1, Pkd1l3, Plagl1, Plekha8, Polr1b, Ppm1f, Pprc1, Prg4, Pkd1, Prkd3, Prmt3, Prmt7, Pros1, Prss12, Prxl2a, Ptgfrn, Ptpdc1, Ptpn12, Rack1, Rad50, Rapgef4, Rasgrf2, Rasl11b, Rbpj-ps3,
Rcn1, Rcl1, Rev1, Rflnb, Rhobtb2, Rhot1, Rint1, Rmnd1, Rnf157, Rpl13, Rpl14, Rpl8, Rpl9-ps6, Rps6, Rreb1, Rrn3, Rrp12, Rsrp1, Scd2, Scg5, Sell, Sema4f, Septin8, Serpina9, Sh3bp5,
Sidt1, Sinhcaf, Slc16a1, Slc17a9, Slc22a5, Slc28a2b, Slc7a5, Slfn3, Slx4, Xdh, Spsb1, Sptb, Sqle, Srm, St8sia6, Synj1, Taf4b, Tango6, Tet2, Tgtp1, Thada, Thra, Tiam1, Tlcd5, Tmem91,
Tnfsf8, Tpcn1, Trgc1, Trim25, Tsc22d3, Txk, Txnrd3, Usp28, Vdr, Vipr1, Wdr3, Wdr4, Xlr3b, Xpnpep3, Zbtb11, Zfp112, Zfp213, Zfp28, Zfp292, Zfp574, Zfp58, Zfp788, Zfyve16, Zhx3, Zyg11b

Study: GSE127699
